Set: BRD-K37687095_AZD-8330_MDAMB231_3_h_10_um
Species: Homo sapiens
Database: Harmonizome dataset LINCS L1000 CMAP Signatures of Differentially Expressed Genes for Small Molecules
Set type: small molecule perturbation
Association: gene-small molecule associations by differential expression of gene following small molecule perturbation
Measurement: gene expression by L1000 assay

Increased expression (26):
ENPP2, QPRT, NFKBIA, CDKN1C, GREB1, ERBB2, HSPB8, STK26, IGFBP6, SCG2, HMGB2, IL17RB, MEIS1, PER3, 1060P11.3, OSR2, ID3, PECR, IQGAP2, CNPY3, LAMP5, SEL1L3, CDKN1B, CA12, GSR,
TBX2

Decreased expression (73):
- GATA6 (GATA binding protein 6)
- RGS4 (regulator of G protein signaling 4)
- CLC (Charcot-Leyden crystal galectin)
- LRIG1 (leucine rich repeats and immunoglobulin like domains 1)
- PTX3 (pentraxin 3)
- PHLDA1 (pleckstrin homology like domain family A member 1)
- PLAUR (plasminogen activator, urokinase receptor)
- FOSL1 (FOS like 1, AP-1 transcription factor subunit)
- STX1A (syntaxin 1A)
- SLC16A7 (solute carrier family 16 member 7)
- NFIB (nuclear factor I B)
- SPRY2 (sprouty RTK signaling antagonist 2)
- MAFF (MAF bZIP transcription factor F)
- FOLR1 (folate receptor alpha)
- ENC1 (ectodermal-neural cortex 1)
- RGCC (regulator of cell cycle)
- CCN2 (cellular communication network factor 2)
- PLAT (plasminogen activator, tissue type)
- IER3 (immediate early response 3)
- PRSS2 (serine protease 2)
- CHIC2 (cysteine rich hydrophobic domain 2)
- FABP4 (fatty acid binding protein 4)
- PDGFRA (platelet derived growth factor receptor alpha)
- DUSP6 (dual specificity phosphatase 6)
- IGFBP2 (insulin like growth factor binding protein 2)
- PROM1 (prominin 1)
- ITGAM (integrin subunit alpha M)
- TRIB2 (tribbles pseudokinase 2)
- MYBL1 (MYB proto-oncogene like 1)
- MSLN (mesothelin)
- DDAH1 (dimethylarginine dimethylaminohydrolase 1)
- STEAP1 (STEAP family member 1)
- TLR4 (toll like receptor 4)
- TM4SF1 (transmembrane 4 L six family member 1)
- HBEGF (heparin binding EGF like growth factor)
- GPM6B (glycoprotein M6B)
- DDX17 (DEAD-box helicase 17)
- AREG (amphiregulin)
- CXCL8 (C-X-C motif chemokine ligand 8)
- VCAN (versican)
- ODC1 (ornithine decarboxylase 1)
- ETV5 (ETS variant transcription factor 5)
- STC1 (stanniocalcin 1)
- G0S2 (G0/G1 switch 2)
- PRG2 (proteoglycan 2, pro eosinophil major basic protein)
- CLDN18 (claudin 18)
- RHOB (ras homolog family member B)
- ELANE (elastase, neutrophil expressed)
- LIF (LIF interleukin 6 family cytokine)
- ALOX5AP (arachidonate 5-lipoxygenase activating protein)
- NTRK2 (neurotrophic receptor tyrosine kinase 2)
- COL11A1 (collagen type XI alpha 1 chain)
- JUN (Jun proto-oncogene, AP-1 transcription factor subunit)
- EPHA2 (EPH receptor A2)
- SLC38A1 (solute carrier family 38 member 1)
- TUBB2A (tubulin beta 2A class IIa)
- CHST15 (carbohydrate sulfotransferase 15)
- ANXA10 (annexin A10)
- TOX3 (TOX high mobility group box family member 3)
- MUC5AC (mucin 5AC, oligomeric mucus/gel-forming)
- PMAIP1 (phorbol-12-myristate-13-acetate-induced protein 1)
- CHN1 (chimerin 1)
- CRLF1 (cytokine receptor like factor 1)
- CD55 (CD55 molecule (Cromer blood group))
- NAV3 (neuron navigator 3)
- SOX9 (SRY-box transcription factor 9)
- CCND1 (cyclin D1)
- ITGA6 (integrin subunit alpha 6)
- ETV1 (ETS variant transcription factor 1)
- MYC (MYC proto-oncogene, bHLH transcription factor)
- SFRP1 (secreted frizzled related protein 1)
- G3BP1 (G3BP stress granule assembly factor 1)
- GNAI1 (G protein subunit alpha i1)
